# LJP005 HT29 24H-WH-4-025-0.37

Organism: Homo sapiens
Source: Enrichr library LINCS L1000 Chem Pert
Set type: genes differentially expressed after treatment with a drug or compound
Resource: https://clue.io/

Up-regulated or higher (76):
- ADGRG2 (adhesion G protein-coupled receptor G2)
- ALDH1A1 (aldehyde dehydrogenase 1 family member A1)
- ANK3 (ankyrin 3)
- ANXA4 (annexin A4)
- ARMCX1 (armadillo repeat containing X-linked 1)
- C14orf132 (chromosome 14 open reading frame 132)
- C1orf54 (chromosome 1 open reading frame 54)
- CA12 (carbonic anhydrase 12)
- CA2 (carbonic anhydrase 2)
- CCNG2 (cyclin G2)
- CD24 (CD24 molecule)
- CFTR (CF transmembrane conductance regulator)
- CNN1 (calponin 1)
- CPM (carboxypeptidase M)
- CRYBG1 (crystallin beta-gamma domain containing 1)
- DDX3Y (DEAD-box helicase 3 Y-linked)
- DEFB1 (defensin beta 1)
- ERBB2 (erb-b2 receptor tyrosine kinase 2)
- ERBB3 (erb-b2 receptor tyrosine kinase 3)
- FGFR2 (fibroblast growth factor receptor 2)
- FKBP1B (FKBP prolyl isomerase 1B)
- FOXO4 (forkhead box O4)
- GCC2 (GRIP and coiled-coil domain containing 2)
- GLRX (glutaredoxin)
- GPNMB (glycoprotein nmb)
- GSN (gelsolin)
- HEPH (hephaestin)
- HNMT (histamine N-methyltransferase)
- IFI27 (interferon alpha inducible protein 27)
- IFI6 (interferon alpha inducible protein 6)
- IGSF3 (immunoglobulin superfamily member 3)
- JUP (junction plakoglobin)
- KDM5D (lysine demethylase 5D)
- LAMC2 (laminin subunit gamma 2)
- LY75 (lymphocyte antigen 75)
- MAF (MAF bZIP transcription factor)
- MMP7 (matrix metallopeptidase 7)
- MVP (major vault protein)
- MYB (MYB proto-oncogene, transcription factor)
- NEDD9 (neural precursor cell expressed, developmentally down-regulated 9)
- PALLD (palladin, cytoskeletal associated protein)
- PDZK1IP1 (PDZK1 interacting protein 1)
- PLCB1 (phospholipase C beta 1)
- PLPP3 (phospholipid phosphatase 3)
- POF1B (POF1B actin binding protein)
- PPFIBP2 (PPFIB scaffold protein 2)
- PROM1 (prominin 1)
- PRSS23 (serine protease 23)
- PRSS8 (serine protease 8)
- PTPRK (protein tyrosine phosphatase receptor type K)
- PTPRO (protein tyrosine phosphatase receptor type O)
- PYCARD (PYD and CARD domain containing)
- RBKS (ribokinase)
- RETREG1 (reticulophagy regulator 1)
- RPS4Y1 (ribosomal protein S4 Y-linked 1)
- SELENBP1 (selenium binding protein 1)
- SGK1 (serum/glucocorticoid regulated kinase 1)
- SH3BGRL (SH3 domain binding glutamate rich protein like)
- SLC3A1 (solute carrier family 3 member 1)
- SLC44A4 (solute carrier family 44 member 4)
- SLPI (secretory leukocyte peptidase inhibitor)
- SPINT2 (serine peptidase inhibitor, Kunitz type 2)
- STXBP1 (syntaxin binding protein 1)
- TIAM1 (TIAM Rac1 associated GEF 1)
- TMSB15A (thymosin beta 15A)
- TNFSF10 (TNF superfamily member 10)
- TRIM2 (tripartite motif containing 2)
- TSC22D3 (TSC22 domain family member 3)
- TSPAN1 (tetraspanin 1)
- TST (thiosulfate sulfurtransferase)
- UGDH (UDP-glucose 6-dehydrogenase)
- VAT1 (vesicle amine transport 1)
- VTCN1 (V-set domain containing T cell activation inhibitor 1)
- WFDC2 (WAP four-disulfide core domain 2)
- WIF1 (Wnt inhibitory factor 1)
- YPEL5 (yippee like 5)

Down-regulated or lower (34):
ALDH1A3, BOP1, CD320, CD44, CDC25A, CHEK2, COL1A2, COL5A2, DUSP6, ENO1, FAM216A, FCN1, FJX1, FOSL1, FST, GINS2, GLIPR1, HMGB2, HMGCS1, MLLT11, NIBAN1, NOP16, NR3C1, PAICS, PHLDA1,
RAD23B, S100A10, SCG2, SELL, SLC16A3, STEAP1, TFAM, TSPAN4, XIST
